Gene set: CB-32-EI69_0.01uM
Species: Homo sapiens
Database: Harmonizome dataset NIBR DRUG-seq U2OS MoA Box Gene Expression Profiles
Description: Dose=0.01uM, Clofarabine, DNA Polymerase Inhibitors;Ribonucleoside-Diphosphate Reductase Inhibitors targeting POLA1, RRM1 (Novartis, 119182)
Link: https://pubchem.ncbi.nlm.nih.gov/compound/119182
Set type: drug perturbation
Association: gene-drug perturbation associations by differential expression of gene following drug perturbation
Measurement: gene expression by RNA-seq

Increased expression (8):
- BUD31 (BUD31 spliceosome associated protein)
- PPDPF (pancreatic progenitor cell differentiation and proliferation factor)
- ACTR1A (actin related protein 1A)
- ELOB (elongin B)
- NDUFA11 (NADH:ubiquinone oxidoreductase subunit A11)
- CD22 (CD22 molecule)
- LGALS1 (galectin 1)
- AEBP1 (AE binding protein 1)

Decreased expression (5):
DHRS2, SON, CCNI, SLC7A1, PIK3R3
